Organism: Homo sapiens
Source: Enrichr library LINCS L1000 Chem Pert
Set type: genes differentially expressed after treatment with a drug or compound
Resource: https://clue.io/

Up-regulated or higher (65):
- AAK1 (AP2 associated kinase 1)
- CRTC3 (CREB regulated transcription coactivator 3)
- DNAJC9 (DnaJ heat shock protein family (Hsp40) member C9)
- DSG2 (desmoglein 2)
- ARHGAP11A (Rho GTPase activating protein 11A)
- COPS8 (COP9 signalosome subunit 8)
- CDH3 (cadherin 3)
- APMAP (adipocyte plasma membrane associated protein)
- ARHGAP28 (Rho GTPase activating protein 28)
- ADH5 (alcohol dehydrogenase 5 (class III), chi polypeptide)
- CRY2 (cryptochrome circadian regulator 2)
- STX1A (syntaxin 1A)
- FOXI1 (forkhead box I1)
- NAXD (NAD(P)HX dehydratase)
- PROM1 (prominin 1)
- C5 (complement C5)
- GPR12 (G protein-coupled receptor 12)
- ERLIN1 (ER lipid raft associated 1)
- ASS1 (argininosuccinate synthase 1)
- CLCN7 (Cl-/H+ antiporter 7)
- BATF (basic leucine zipper ATF-like transcription factor)
- AKR1C3 (aldo-keto reductase family 1 member C3)
- DLGAP4 (DLG associated protein 4)
- DNAJC6 (DnaJ heat shock protein family (Hsp40) member C6)
- PTGDR (prostaglandin D2 receptor)
- SMC1A (structural maintenance of chromosomes 1A)
- CA12 (carbonic anhydrase 12)
- CDC20 (cell division cycle 20)
- CACYBP (calcyclin binding protein)
- CRISP1 (cysteine rich secretory protein 1)
- GNB5 (G protein subunit beta 5)
- CBLL1 (Cbl proto-oncogene like 1)
- APOE (apolipoprotein E)
- CLTA (clathrin light chain A)
- CBFA2T2 (CBFA2/RUNX1 partner transcriptional co-repressor 2)
- GABPB1 (GA binding protein transcription factor subunit beta 1)
- VAT1 (vesicle amine transport 1)
- IL6ST (interleukin 6 cytokine family signal transducer)
- CDK2 (cyclin dependent kinase 2)
- AK2 (adenylate kinase 2)
- CCL25 (C-C motif chemokine ligand 25)
- UCP3 (uncoupling protein 3)
- ADCY9 (adenylate cyclase 9)
- ST8SIA3 (ST8 alpha-N-acetyl-neuraminide alpha-2,8-sialyltransferase 3)
- CLPX (caseinolytic mitochondrial matrix peptidase chaperone subunit X)
- ZNF132 (zinc finger protein 132)
- DLGAP1 (DLG associated protein 1)
- CIZ1 (CDKN1A interacting zinc finger protein 1)
- ATP6V0C (ATPase H+ transporting V0 subunit c)
- JPT2 (Jupiter microtubule associated homolog 2)
- CLN5 (CLN5 lysosomal BMP synthase)
- ASRGL1 (asparaginase and isoaspartyl peptidase 1)
- CCDC30 (coiled-coil domain containing 30)
- ABL1 (ABL proto-oncogene 1, non-receptor tyrosine kinase)
- CUL9 (cullin 9)
- ELAVL4 (ELAV like RNA binding protein 4)
- NOTCH1 (notch receptor 1)
- PPP1R7 (protein phosphatase 1 regulatory subunit 7)
- CFAP45 (cilia and flagella associated protein 45)
- CASKIN2 (CASK interacting protein 2)
- CHRDL1 (chordin like 1)
- EP400 (E1A binding protein p400)
- AP2S1 (adaptor related protein complex 2 subunit sigma 1)
- PTPN6 (protein tyrosine phosphatase non-receptor type 6)
- CDC14A (cell division cycle 14A)

Down-regulated or lower (44):
- ITGA6 (integrin subunit alpha 6)
- ZNF862 (zinc finger protein 862)
- PAGR1 (PAXIP1 associated glutamate rich protein 1)
- COBLL1 (cordon-bleu WH2 repeat protein like 1)
- ABHD5 (abhydrolase domain containing 5, lysophosphatidic acid acyltransferase)
- DUSP1 (dual specificity phosphatase 1)
- FZD1 (frizzled class receptor 1)
- ADCK2 (aarF domain containing kinase 2)
- HTR3A (5-hydroxytryptamine receptor 3A)
- IPO9 (importin 9)
- ZNF79 (zinc finger protein 79)
- PLCB3 (phospholipase C beta 3)
- DAXX (death domain associated protein)
- DERA (deoxyribose-phosphate aldolase)
- PIK3R3 (phosphoinositide-3-kinase regulatory subunit 3)
- NCK2 (NCK adaptor protein 2)
- GPR161 (G protein-coupled receptor 161)
- ZNF787 (zinc finger protein 787)
- NPR2 (natriuretic peptide receptor 2)
- LPGAT1 (lysophosphatidylglycerol acyltransferase 1)
- EED (embryonic ectoderm development)
- MTCL1 (microtubule crosslinking factor 1)
- ITGA5 (integrin subunit alpha 5)
- ZNHIT2 (zinc finger HIT-type containing 2)
- ZBTB3 (zinc finger and BTB domain containing 3)
- ATP2B1 (ATPase plasma membrane Ca2+ transporting 1)
- ZNF783 (zinc finger protein 783)
- DLEC1 (DLEC1 cilia and flagella associated protein)
- ZNHIT6 (zinc finger HIT-type containing 6)
- NOS3 (nitric oxide synthase 3)
- CD27 (CD27 molecule)
- ZNHIT3 (zinc finger HIT-type containing 3)
- DTNA (dystrobrevin alpha)
- ATXN7L1 (ataxin 7 like 1)
- RGS10 (regulator of G protein signaling 10)
- DNAAF2 (dynein axonemal assembly factor 2)
- CD8B (CD8 subunit beta)
- AURKA (aurora kinase A)
- BABAM2 (BRISC and BRCA1 A complex member 2)
- ZSCAN12 (zinc finger and SCAN domain containing 12)
- ANK2 (ankyrin 2)
- PPP1R17 (protein phosphatase 1 regulatory subunit 17)
- APBA1 (amyloid beta precursor protein binding family A member 1)
- CDC42BPA (CDC42 binding protein kinase alpha)

Set: CPC015 HT29 6H-amlodipine besylate-10.0
